Gene set: CPC012 HT29 6H-BRD-A51777634-10.0
Species: Homo sapiens
Database: Enrichr library LINCS L1000 Chem Pert
Set type: genes differentially expressed after treatment with a drug or compound
Resource: https://clue.io/

Up-regulated or higher (113):
MNAT1, DKK3, SORBS3, FOXC2, P2RY14, ADRA2B, EIF6, FERRY3, IVNS1ABP, JPT2, KXD1, REX1BD, XPNPEP2, MAIP1, UBE2C, ERLIN1, FLJ42627, KAT2B, GTF2H3, BIRC2, UBQLN2, DCAF10, TRIM13, HDAC6, CDH3,
CA4, CFH, DFFB, HSD17B11, CPD, FBXO9, STX1A, UTP14A, CACNG4, ELAVL1, PCDH7, APC2, APIP, DYNC2LI1, TCERG1, SH3BP5, ZNF148, CDC40, RBM15B, BTBD2, DGCR11, COL1A1, CDHR1, FBXL12, HOMER2,
FAM149B1, ADCYAP1, ADRA2A, TLCD3A, FOXRED2, COQ8A, CASP1, GULP1, C5, GRID2, BCLAF1, RFC2, CCL25, ABCA4, MVB12B, ATP11A, CD40, BAP1, DNAH9, AP2S1, CA14, GHR, HNRNPAB, FAIM, AK2,
DCAF11, AASS, CEP72, MPIG6B, LAP3, ARHGEF3, HDC, LLPH, VWA7, EPOR, APOE, DSG2, UNC93B1, GPR22, COL8A2, OR2B2, EPS8L2, DRD2, DDIT4, ASRGL1, GNB2, PLCE1, CACNG5, ASAP2, KIF5C,
HLF, TAF4, CCR9, ACTG1, ADH5, ADCY2, NALF1, PAX4, HEMK1, ATP2B1, NFATC3, TANK, CCDC22

Down-regulated or lower (33):
ACTR5, ADRA1A, AFM, ALG8, APAF1, ARL1, CACNB2, CD84, CENPC, CHL1, CLN5, COPB2, CTSD, CYP1A1, DAXX, EGFR, EML3, ETF1, GPR25, IGHM, IL16, LPGAT1, LSR, MIF, MYL9,
OXCT1, PCNX4, PLCB3, PSMD10, REEP4, STAT5B, USP14, ZMYM2
